# CPC004 PC3 24H-primaquine diphosphate-10.0

Organism: Homo sapiens
Source: Enrichr library LINCS L1000 Chem Pert
Set type: genes differentially expressed after treatment with a drug or compound
Resource: https://clue.io/

Up-regulated or higher (32):
AAGAB, ADH5, ADRA1A, APOOL, ASB4, ATP6V0E1, CAPRIN1, CCND1, CFAP68, CHAC1, CTRB2, GABPB1, IFNA2, IGF1R, IGHM, INTS9, KATNA1, KCNK5, KNG1, MLEC, NR0B1, NR0B2, OAT, OR10J1, PHKA1,
POLR2I, PTMA, PTPN21, PWP1, TAPBPL, TBC1D1, TG

Down-regulated or lower (8):
- ADAM3A (ADAM metallopeptidase domain 3A (pseudogene))
- B4GALT7 (beta-1,4-galactosyltransferase 7)
- BAHD1 (bromo adjacent homology domain containing 1)
- CDK19 (cyclin dependent kinase 19)
- CLDN7 (claudin 7)
- CLSTN1 (calsyntenin 1)
- HADHB (hydroxyacyl-CoA dehydrogenase trifunctional multienzyme complex subunit beta)
- ZMIZ1 (zinc finger MIZ-type containing 1)
